Post-Translational Exon Skipping Machinery GSE139614 1
Homo sapiens, Enrichr library RNAseq Automatic GEO Signatures Human

Study: GSE139614
Set type: genes differentially expressed between conditions of a GEO RNA-seq study

Up-regulated or higher (250):
ABCD3, AC004893.10, AC013461.1, AC068657.2, ACSL4, AGO2, AKAP9, AL356289.1, ANGEL2, ARFGEF2, ARHGEF7, ARID2, ASPM, ATAD2, ATAD5, ATG2B, ATP13A3, AZI2, AZIN1, BIRC6, BMPR2, BNIP3P26, BOD1L1, BPTF, BRCA2,
BRIP1, BRWD3, BTAF1, CAMK2A, CAND1, CAPRIN1, CCAR1, CCDC186, CCDC88A, CD109, CD2AP, CD46, CDCA2, CEP152, CEP55, CERS6, CHD9, CHRNA1, CIT, CLASP2, COL10A1, COPA, CRY1, CTD-2331H12.8, CTDSP2,
CTDSPL2, DGKH, DHX15, DICER1, DIPK1A, DMXL2, DNAJB14, DUXAP7, DYNC1H1, DYNC1LI2, E2F7, EFCAB14, EIF4EBP1P1, ELOCP19, ELOVL5, ENTPD4, EOGT, EP400, EPB41L2, ERCC6L2, ESCO2, EXOC1, EZH2, FAM91A1, FANCM,
FBXO38, FERP1, FGF1, FNDC3A, FOXO3B, G2E3, GNL3L, GNPTAB, GOLGA4, GRHL2, GTF2I, GTF3C3, HBS1L, HEATR1, HELZ, HIPK2, HNRNPH1, IDE, INCENP, INTS2, IQGAP3, IREB2, ITGAV, KCTD9, KIF14,
KIF2A, KMT2A, KMT2C, KMT2D, LANCL1, LCORL, LDHBP1, LRRC40, LUC7L2, MAGEE2, MAP3K2, MAP4K3, MED13, MED13L, MED14, MED23, MRE11, MTF2, MTR, NAA16, NARS1, NBN, NBPF12, NCAPD3, NCBP1,
NEDD1, NEMP1, NEXMIF, NKTR, NMNAT1P1, NPAT, NPM1P39, NR2C1, NR2C2, NRBF2P5, NUP155, NUP205, NUP58, OR52H1, OSGIN2, OSMR, PAFAH2, PBLD, PDS5B, PFN1P4, PFN1P8, PGAP1, PHB1P9, PIK3C2A, PKN2,
POLQ, POLR2B, PPFIBP1, PRKAB2, PRKD3, PRKDC, PRPF40A, PRR11, PTBP3, PTPN11, QSER1, RAB3GAP2, RACGAP1, RAD54L2, RALGAPB, RBM25, RBM26, RBPJ, RCBTB1, RCOR3, RFX7, RGPD8, RICTOR, RNF8, RP1-130L23.1,
RP11-162G10.1, RP11-289A15.1, RP11-317B17.4, RP11-393I2.2, RP11-458F8.1, RP11-524O24.2, RP3-355L5.3, RP3-476K8.4, RPL38P3, SCD5, SCYL2, SEBOX, SEC24B, SEPSECS, SGPL1, SHANK2, SLC35A3, SLC35E1P1, SMC1A, SMC2, SNX13, SPTBN1, SREK1, SRP72P2, SRSF11,
SSH2, STAG2, STRN, SYNJ2, TATDN2P2, TBL1XR1, TCF12, TCF7L2, TENT2, THOC2, TMED8, TMEM245, TMX3, TNKS2, TNRC6A, TOPBP1, TPT1P10, TRAM1, TRAPPC3L, TRIM33, TRIP12, TRPC6, TRRAP, TTC21B, TTK,
TULP4, TWSG1, UBE3A, UBP1, UBR3, UBR5, UFL1, UHMK1, USP33, USP34, USP7, USP8, WRN, XPO4, XRN1, YTHDC2, ZDHHC15, ZNF100, ZNF292, ZNF326, ZNF449, ZNF702P, ZNF736, ZNF816-ZNF321P, ZUP1

Down-regulated or lower (250):
NPFF, PCSK4, SERF2, PIM2, HLA-DMA, PYCARD, PNPLA7, DNAJC4, ISOC2, IGLV9-49, MAPK15, CD74, SLC2A4RG, OCM, SLC25A39, FKBP8, FTH1P2, PPP1R14A, GP1BB, HLA-DPB1, RP11-2C24.5, TP53I3, FLAD1, CITED1, DENND1C,
IGFBP6, ZGLP1, MTATP6P1, PGAP3, ADAMTS13, MYL6, CCR7, ARL4A, TMEM161A, ZBTB46, FAM30C, TUBA1C, GRK1, AC018738.2, TMEM141, SLC25A42, NKX6-3, CD7, FGF9, PMEPA1, FAM156B, TSTD1, FTL, UQCC2, ZNF358,
AK1, SPINK2, ANKRD65, IGSF11, ATP12A, B4GALNT4, DBNDD1, TZMP1, MT-ND3, EXOSC4, BOLA2B, DPEP2, PEMT, NSUN5P2, LSP1, MTND2P28, DNAI2, IGHD, MAP4K2, MCRIP2, PRSS36, MT-ATP6, CCDC187, PLD3, PIGQ,
RP11-298I3.5, TIMP3, DHRSX, CD22, MAPK3, TEX101, S100A11, MIIP, MT-ND2, SLC44A3-AS1, DSP, HLA-DRB3, IGF2BP2, PRR13, ADM, SELENOM, RP11-104G3.2, COL7A1, ADAMTS7, REX1BD, CDX2, MT-ND1, CHID1, DEAF1, SPNS3,
MTRNR2L1, VPREB3, IGLL1, ACP5, AL513523.1, PIERCE2, SDK1, AC026150.6, MT-ND4, HLA-DMB, PCOLCE, FTH1, MUC20, HBEGF, SSBP4, TUBB4A, RP4-583P15.14, FAM30B, OXCT2, EPHB4, LHPP, ST8SIA2, DUSP22, EBI3, ARHGEF16,
C20orf96, TCEA3, PRSS50, PLA2G4B, RASSF7, PDCL3P4, MT-CYB, POLL, TALDO1, FKBP11, LAMTOR4, RAB24, ST6GALNAC4, CHLSN, HTRA2, HLA-DRA, TNFRSF10D, INO80B-WBP1, OVOL1, TRAPPC6A, OPLAH, RNASEH2C, NXT1, GHDC, PIP5KL1,
SPOCK2, EXD3, RP11-89K11.1, RPL12P28, ISYNA1, KCTD15, PSEN2, CTSW, SLC4A3, CD79B, ANKRD13C-DT, CNBD2, TTLL6, MTRNR2L10, VWA5A, DIRAS1, LARGE2, TMEM205, LY86, CCL25, AL161905.1, ZNF165, RP11-231C14.4, CHCHD10, MAB21L4,
NIBAN3, JUND, NR2F6, TNNT3, MMP23A, LAGE3, NR5A1, PDE6B, AL513523.2, ZNF414, PHPT1, SLC22A23, NIBAN2, TMPRSS9, PDE6G, CRYM, SERTAD3, HLA-DQB1, MT-CO2, TMEM278, PGBDF, CELF6, SPHK1, TSHZ3, GPX1,
PPP1R14BP3, ROMO1, IGHM, SOX12, POLR2L, TXNDC5, SPATA2L, HSD17B8, GPR35, C1orf115, TMEM147, FCER2, AKR1C1, MXRA7, P3H4, NHERF2, BSG, HLA-DOA, RP11-141C7.2, SWSAP1, CTD-2369P2.12, POLE4, C19orf33, MTRNR2L11, PRDX5,
INSL3, MAP3K8, MOSPD3, SELENOS, BAG1, ARID3C, ADH1A, AC079741.2, ABHD14A, PTPRN2, FXYD5, CCDC85B, MADCAM1, BORCS8-MEF2B, CDKN2A, YBX2, ARL6IP4, CYGB, IFITM1, RP1-130G2.1, RHPN2, MTRNR2L8, BFSP2, TMEM88, NDUFA1
